Riluzole hydrochloride_SW 900
Homo sapiens, Harmonizome dataset Tahoe Therapeutics Tahoe 100M Perturbation Atlas

Riluzole hydrochloride perturbation in SW 900 cell line (Tahoe Therapeutics)

Set type: drug perturbation
Association: gene-drug perturbation associations by differential expression of gene following drug perturbation
Measurement: gene expression by RNA-seq

Increased expression (100):
- CYP1B1 (cytochrome P450 family 1 subfamily B member 1)
- YBX3 (Y-box binding protein 3)
- B2M (beta-2-microglobulin)
- LOC112694756 (uncharaterized LOC112694756)
- HLA-B (major histocompatibility complex, class I, B)
- NAMPT (nicotinamide phosphoribosyltransferase)
- HIPK2 (homeodomain interacting protein kinase 2)
- TMSB10 (thymosin beta 10)
- LMNA (lamin A/C)
- ATP2B1 (ATPase plasma membrane Ca2+ transporting 1)
- GLIS3 (GLIS family zinc finger 3)
- MT2A (metallothionein 2A)
- CRIM1 (cysteine rich transmembrane BMP regulator 1)
- MAP4K4 (mitogen-activated protein kinase kinase kinase kinase 4)
- TXNIP (thioredoxin interacting protein)
- CTNNB1 (catenin beta 1)
- FTH1 (ferritin heavy chain 1)
- SMAD3 (SMAD family member 3)
- TMSB4X (thymosin beta 4 X-linked)
- SQSTM1 (sequestosome 1)
- PRRC2C (proline rich coiled-coil 2C)
- NFKBIZ (NFKB inhibitor zeta)
- AOPEP (aminopeptidase O (putative))
- NPAS2 (neuronal PAS domain protein 2)
- OSMR (oncostatin M receptor)
- RNF213 (ring finger protein 213)
- ETV1 (ETS variant transcription factor 1)
- TXNRD1 (thioredoxin reductase 1)
- LIFR (LIF receptor subunit alpha)
- FOXP1 (forkhead box P1)
- TNIP1 (TNFAIP3 interacting protein 1)
- RUNX2 (RUNX family transcription factor 2)
- SRRM2 (serine/arginine repetitive matrix 2)
- HIF1A (hypoxia inducible factor 1 subunit alpha)
- PELO (pelota mRNA surveillance and ribosome rescue factor)
- SLC6A6 (solute carrier family 6 member 6)
- SON (SON DNA and RNA binding protein)
- ASPH (aspartate beta-hydroxylase)
- PGK1 (phosphoglycerate kinase 1)
- SVIL (supervillin)
- B4GALT5 (beta-1,4-galactosyltransferase 5)
- SYNJ2 (synaptojanin 2)
- SFTPA2 (surfactant protein A2)
- NUMA1 (nuclear mitotic apparatus protein 1)
- PRKAR1A (protein kinase cAMP-dependent type I regulatory subunit alpha)
- EEF2 (eukaryotic translation elongation factor 2)
- NHS (NHS actin remodeling regulator)
- PDE4D (phosphodiesterase 4D)
- CD44 (CD44 molecule (IN blood group))
- HNRNPH1 (heterogeneous nuclear ribonucleoprotein H1)
- TPR (translocated promoter region, nuclear basket protein)
- CAB39 (calcium binding protein 39)
- FTL (ferritin light chain)
- EREG (epiregulin)
- MT1X (metallothionein 1X)
- HLA-C (major histocompatibility complex, class I, C)
- CD55 (CD55 molecule (Cromer blood group))
- HLA-A (major histocompatibility complex, class I, A)
- SMOX (spermine oxidase)
- YWHAE (tyrosine 3-monooxygenase/tryptophan 5-monooxygenase activation protein epsilon)
- LDHA (lactate dehydrogenase A)
- NDRG1 (N-myc downstream regulated 1)
- MAP3K5 (mitogen-activated protein kinase kinase kinase 5)
- RPL35A (ribosomal protein L35a)
- SDC4 (syndecan 4)
- SUPT5H (SPT5 homolog, DSIF elongation factor subunit)
- TTC28 (tetratricopeptide repeat domain 28)
- SSH1 (slingshot protein phosphatase 1)
- LMCD1 (LIM and cysteine rich domains 1)
- CEP250 (centrosomal protein 250)
- HNRNPA2B1 (heterogeneous nuclear ribonucleoprotein A2/B1)
- BCL3 (BCL3 transcription coactivator)
- RBMS1 (RNA binding motif single stranded interacting protein 1)
- RPL37 (ribosomal protein L37)
- DOCK5 (dedicator of cytokinesis 5)
- APLP2 (amyloid beta precursor like protein 2)
- MAPKAPK2 (MAPK activated protein kinase 2)
- CNBP (CCHC-type zinc finger nucleic acid binding protein)
- FNBP1 (formin binding protein 1)
- MAP3K2 (mitogen-activated protein kinase kinase kinase 2)
- FLNA (filamin A)
- NRP1 (neuropilin 1)
- KMT2D (lysine methyltransferase 2D)
- PELI1 (pellino E3 ubiquitin protein ligase 1)
- HNRNPA1 (heterogeneous nuclear ribonucleoprotein A1)
- UQCRB (ubiquinol-cytochrome c reductase binding protein)
- DARS1 (aspartyl-tRNA synthetase 1)
- MYH9 (myosin heavy chain 9)
- SRP14 (signal recognition particle 14)
- NONO (non-POU domain containing octamer binding)
- KSR1 (kinase suppressor of ras 1)
- ITGA3 (integrin subunit alpha 3)
- UBE2E3 (ubiquitin conjugating enzyme E2 E3)
- DSCAM (DS cell adhesion molecule)
- PLAUR (plasminogen activator, urokinase receptor)
- AHR (aryl hydrocarbon receptor)
- IFI27 (interferon alpha inducible protein 27)
- RFX3 (regulatory factor X3)
- RNASE12 (ribonuclease A family member 12 (inactive))
- RNF149 (ring finger protein 149)

Decreased expression (100):
HSPA5 HSP90B1 FN1 NRG1 GAPDH CXCL8 GBE1 HSP90AA1 CANX VCL EFNA5 ITGA2 P4HB ERRFI1 PTMA RAI14 CADM1 PALLD LIMCH1 APBB2 RABGEF1 HMGA2 SLC5A3 BIRC6 TAS2R14
ZSWIM6 PDLIM5 STC2 PDIA3 PTGS2 TMEM165 KCNMA1 ARID4B PLIN2 ERO1B RBPJ POTEF SERPINE2 ITGA1 LRRC23 ANKRD11 SAMD4A ABL2 INTS6 FBXW11 GOLGA4 AEBP2 CEP350 OSBPL8 FNIP1
UBAP1 AHNAK RASSF8 TM4SF1 LOX ASH1L CTSD SPDYA TPM4 CDK13 MON2 HSPH1 VMP1 TFPI2 RCOR1 LOXL2 NUMB ZFP36L1 DNAJC3 IRF2BP2 HERC4 SNX14 ANKHD1 CENPF IER3
IGFBP5 RASAL2 HILPDA MCU FAM114A1 HSPD1 MAML2 IQGAP1 PDIA4 ACTG1 MCTP1 SUCO SOX4 BLZF1 RTN3 GNAS UBAP2 DYNC1H1 LRPPRC FLNB CDH11 SOX5 TOR1AIP2 HDLBP YME1L1
